Screen: Tumor cell response to immune checkpoint blockade in primary melanoma cell line, TIL (Tumor Infiltrating Lymphocyte) co-culture 1 Ratio of effector cells/target cells
Species: Homo sapiens
Database: BioGRID ORCS
Description: Hit genes are those whose KO results in increased proliferation in the presence of co-cultured T-cells as compared to cells treated with IFNg. Perturbation of the gene confers immune evasion.
Cells: primary melanoma cell line (Melanoma Cell Line)
Setup: T cell exposure, 17 Days, TIL (Tumor Infiltrating Lymphocyte) co-culture 1 Ratio of effector cells/target cells
Phenotype: cell proliferation
Library: ICR (Immune Checkpoint Inhibitor) Targeted Library (CRISPRn, knockout, Cas9)
Format: Pool, positive selection
Genes scored: 248
Analysis: MaGeCK
Hit criterion: Score.2 (p-Value) < 0.05
Study: Frangieh CJ (2021), PMID 33649592

Hits (9):
- PPA1 (inorganic pyrophosphatase 1): MaGeCK Score 0.000882
- PUF60 (poly(U) binding splicing factor 60): MaGeCK Score 0.00101
- CD47 (CD47 molecule): MaGeCK Score 0.0015
- HNRNPC (heterogeneous nuclear ribonucleoprotein C): MaGeCK Score 0.00303
- CDKN2B (cyclin dependent kinase inhibitor 2B): MaGeCK Score 0.00654
- CYP27A1 (cytochrome P450 family 27 subfamily A member 1): MaGeCK Score 0.00687
- FARSA (phenylalanyl-tRNA synthetase subunit alpha): MaGeCK Score 0.0111
- CXCR4 (C-X-C motif chemokine receptor 4): MaGeCK Score 0.0126
- STAT1 (signal transducer and activator of transcription 1): MaGeCK Score 0.0171
